Organism: Homo sapiens
Source: Enrichr library RummaGEO DrugPerturbations 2025 (part 2 of 2)
Set type: genes differentially expressed after treatment with a drug or compound
Resource: https://rummageo.com/

Down-regulated or lower, continued:
P3H3, MMP16, KAT2A, TCHP, TMEM69, ITGA4, CCDC34, TM9SF1, SEC23A, ZNF780A, BICD2, BTBD7, TRIM28, CAMKK1, GTPBP3, SMARCC2, GALNT15, HOXB5, SLC25A37, SERPINA2, KCTD3, EEIG2, PARVB, APOBEC3C, TEDC2,
SCN9A, KIF7, MYH10, TIMELESS, FLII, ARAP1, DNAJC6, DAB2, DIXDC1, MGAT4B, ZBED5, SNRNP35, LAMA1, LHPP, B3GLCT, FLT4, POFUT1, CALM2, CAMK2G, CIZ1, RNASEL, SETD7, ZCCHC10, IFRD2, SYCP2,
NEFL, TOM1L2, SLC25A39, DYRK4, SLC44A1, IGF2BP2, LAMA2, SORD, ZNF362, METTL1, OGFOD3, SMAD6, TRIM32, DHRS4, NAV1, HSPB1, TYRO3, NDNF, HOXA11, CUEDC1, MAPK1, GEMIN4, DPY19L4, PPFIBP1, TMEM131L,
REPIN1, DPH1, ACADVL, PFAS, VDAC1, WNK1, TIPE3, CUX2, CACNA1C, PLD5, WDR75, HOXC6, MLEC, FAM78A, CARS2, MYD88, ZBTB45, TSPO, ZFX, ACIN1, POLR3G, MPDU1, HTATSF1, OLFML2B, CTSO,
IQSEC2, SDK2, GPC3, NSFL1C, CCNO, BMP7, CUL1, SLC18B1, C1orf159, ENTPD4, SLCO3A1, RBL2, CCDC22, CTDSP1, FASTK, MKS1, SNRPD3, FGFR2, GCN1, BNC2, EPB41L3, AGBL5, CENPS-CORT, HNRNPK, UXT,
MKX, MED31, CTDSPL, LAMTOR5, ZNF212, MATR3, EIF4A1, FADS2, THBD, DPY19L1, VPS25, F8A3, ZNF32, AMMECR1, EVL, UBQLN4, NACC1, ZNF569, TTC28, ZNF225, ITGA8, DDR1, DTNB, FOXN3, FAN1,
ABHD14B, GGCX, DYNC2H1, RAD17, HNRNPDL, MAPK1IP1L, NCOA3, FOXRED2, PRIM1, SLC4A2, SRSF3, PPM1F, VPS4A, THSD7A, UST, SUPT16H, DHRS4L2, METAP1D, BCLAF1, ZSWIM5, SLC33A2, ARHGAP28, L3MBTL2, DDX41, POC1B,
ADAMTS3, CLPB, ADCY6, UHRF1, TACC2, TLE5, MBOAT7, ATP6V1B2, TENM3, C15orf40, ENDOD1, MELTF, CFH, WDR7, TTC4, BRD3OS, AGPS, XPO7, FAM3C, TNFRSF21, RABGGTA, IFT56, MRPL46, RNASE12, EML1,
NEK4, POLR1A, JAG2, MKRN2, KLHL15, TMEM150C, CCDC106, LRRTM4, COXFA4, DHRS11, KRT8, NDUFA9, RORA, MACROH2A1, TTYH2, TRIOBP, NOTCH3, CDCA3, CHORDC1, JUP, MBTPS2, GRM8, PHLDA1, MED16, USP46,
GPATCH4, FXYD6-FXYD2, MRPL16, HIPK3, ARID2, CA12, CHTF18, ASAH2B, LDLRAP1, ZWINT, FHIP2B, SLC25A48, NUAK1, PLCB2, NALCN, MPLKIP, ZNF503, PKN3, JTB, SULT4A1, RFX5, LAMC1, PPP6R2, ATP5MC2, SNAPIN,
ALKBH5, NUTF2, PGGHG, COL5A1, MTF2, CBX6, IDH2, MTA1, MAP4K5, HSPD1, CLTCL1, NRP2, ELAC1, TKFC, MOV10, ZNF48, ROBO1, COA1, POGK, B9D1, HOXA5, CPAP, NFE2L3, DARS2, NUF2,
PHTF2, ARSG, OSBPL7, CLCN5, CYP4V2, UNC5D, HPS6, INTS1, IFNGR2, STK36, MAGED1, MLXIP, ZMYM3, HOXA1, ADAR, MORC2, CBX1, DHDDS, JRK, PRTG, ERI1, LMNB1, FOXO3, TEAD2, PTCHD1,
FANCD2, GNPTAB, CNIH3, CKAP4, MYCBP, ALDH1A3, VAMP2, ZNF589, WDR90, SSBP3, PTK7, SLC35D2, ADI1, POP5, TLE2, RAB15, SUCLG1, PEX14, SELENOH, GNB3, ABCC4, B3GAT2, CCNK, LIN7A, PAPPA,
BCL9, ADGRA3, LAMA5, DDX54, PA2G4, PODXL, RASAL2, UAP1L1, CUL7, DENND5B, USP25, BACC1, SAMD11, ANKFY1, FAHD2A, CXXC5, ANKLE2, KDELR2, ENPEP, HIRA, B4GALNT1, TRABD, DOCK5, STMN3, DSTYK,
NR2C1, SHISA2, ASF1A, SUMF2, RAB31, COPS7A, SULF2, SRSF2, KIAA0586, KRTCAP2, ERC1, ATPAF2, FKBP10, LANCL2, HMGXB4, MANEA, DDR2, NBEAL2, TP53BP1, ITPR1, SYNDIG1, MTCL2, PHKB, PCDHGA11, PITRM1,
GSE1, MEGF8, DEF8, TARBP2, EXT1, LSM10, TMTC4, ATP5MC1, PLEC, CBX5, SNCAIP, ITGAV, GSTCD, SACK1H, MFHAS1, KPNA5, UMAD1, CKAP2L, PBX3, DENND5A, TUG1, HP1BP3, DBN1, ATP2B4, PHLDB1,
ZNF512B, ELMOD1, PTRHD1, NDC1, EXOC2, ZNF74, C1orf115, COPS7B, ST6GALNAC3, DCAF5, ARHGEF12, GALP, PSMD3, OSGEP, TLCD3A, GPC1, KCTD20, AARS1, BACE1, AAAS, CDK6, PPP1R14C, ARF3, PRKAB2, AGPAT3,
TMEM168, ADD3, TRIM44, SF1, DRG2, UBASH3B, SULT1A1, SLC27A4, POLD2, TRIM14, ESCO2, EFR3B, MRPL42, OCRL, GAS6, FKTN, NPL, USP44, THRB, HMGCL, IPO7, WNT5A, PLEKHA5, GNG12, CPNE2,
GLI2, CCAR2, NDRG1, MBLAC2, ADGRL1, FGF13, PROC, KLHL22, SLC7A8, COLGALT2, UNC13A, TNFRSF10B, AASDH, COPZ1, NCBP3, ALDOC, NCOR1, COTL1, PABPC4, ZSCAN30, EGLN3, ARL6IP4, OAF, PIEZO1, EPS8,
NOL12, SLC29A1, DNMT3B, BCL7A, SNX1, MARVELD1, AKT1, SGSM2, USP48, PPIP5K1, PLAT, HGS, TUT1, TMEM242, MON2, LIN28B, SCARB1, ZNF616, GATA4, PAFAH1B1, MTUS1, SPRING1, ARHGEF6, CYP24A1, DYNLL1,
MACROH2A2, PTMS, CUL9, ZMYND11, GLS2, AMPH, STING1, RPL7L1, GSTZ1, THOC2, EMC1, MTMR1, ACTN4, RHBDF2, FAAP100, TELO2, PPP3CB, DIMT1, TSC22D3, ITPK1, MIF4GD, DEAF1, CYFIP1, MYOM2, NDUFA1,
SCARA3, PELP1, MRFAP1L1, RNF157, MRC2, NEFM, NTN1, ZNF783, DMAC1, PITX1, CEMIP2, AARSD1, CHD4, FTSJ1, DGLUCY, BRPF3, DENND4B, CAMK1D, SPPL2B, MXRA7, TNRC18, TTLL10, HIF1AN, BIRC5, NDUFS4,
MPRIP, PBK, STX8, STAMBPL1, SKI, NLE1, TIGD2, NLGN2, PXK, COL6A1, ZNF839, PTBP1, OSBPL5, NYNRIN, MGRN1, UBE2D4, TMEM51, TRIM71, SOX11, ABCA3, GREB1L, ERCC1, CENPM, ELAVL2, KIF11,
DHX16, WDR36, PFKL, PITPNA, SKIL, MEX3A, CALM1, TEX261, MAP2K4, ADCY1, CCDC68, SH3BP5, ZKSCAN3, NKD2, SMAD9, RUSF1, HOXD11, ZBTB39, TEP1, WDR91, PSMD5, NKIRAS2, RHOBTB1, PLCE1, CAMK4,
MRPL54, CA2, DMTN, CRYZ, FGFR1, HEMK1, DAB2IP, SYMPK, PPP1R13B, TMEM35B, MTG2, ID3, ISYNA1, CRK, NHERF2, HOXB3, PCNX1, KIF2C, C17orf75, STAT2, CFL2, FJX1, DDX3X, HMG20A, SCO1,
PAPSS2, NMT1, BCS1L, SALL2, CHST3, ANAPC1, MRPL58, CCDC57, COQ3, UQCR10, PYCR3, ERBB2, SF3B3, FBXW8, TMEM181, TXNRD2, SMARCB1, EFTUD2, NIPAL3, CSRP1, BCAR3, EAPP, CSTF2T, ZDHHC22, LIMK2,
ABCB7, RBM10, HECTD1, SLTM, NEU3, VPS33B, EP400, PRCC, SRRM2, EIF2B3, BAZ2A, H4C15, SLC35B4, C12orf76, SLC48A1, TRMT5, MYBBP1A, SFT2D2, HIBADH, CSRP2, MTFP1, AQR, LHFPL2, ZNF703, HOXB6,
KAT6B, MRPL44, RIMKLB, GHR, LIMCH1, DYNC1I2, COBLL1, GLTP, GLB1L2, SHMT1, ARID3B, DPH5, GNAS, NDUFA5, PPIC, PIAS3, AGK, INPPL1, SMG8, THEM6, SGSH, TMTC3, NEURL4, SNX27, GSTT2B,
TMEM106C, METAP1, LIX1L, MED13L, KCNQ4, VASH1, MATN2, USP13, CELSR1, ARMC9, PATZ1, PARP1, SH3D19, TOMM5, SLC5A6, ADAM22, ZNF473, PKM, ZBTB47, ERAL1, LPIN2, LRP8, B4GALT2, LPCAT1, RNF150,
LAMA4, PTPRS, GOLPH3L, TMEM254, RFX1, BCL9L, ANXA6, MOB3A, PRMT7, BCR, FBXL7, ZNHIT6, ELP3, COL4A1, QSOX1, MT1X, HOXA6, SPOUT1, KCNK2, HOXA9, GLI4, LNPEP, MMACHC, DOCK1, NME4,
RAB8B, S100A10, SMIM30, RPH3AL, GGT1, ZBTB24, TMEM177, NVL, BCKDK, CERCAM, CNTNAP2, MIPEP, ZMYM1, GPAA1, SEL1L3, TMT1B, OMA1, NDUFC2, CAMK2D, CSNK1E, SPTAN1, ARHGAP44, NXN, SOX13, SLC25A30,
PON2, RGS3, IPO8, PCCB, ABCC5, MCM5, ANKRD52, LMX1B, PCBP2, SFRP1, OTX2, ATP9A, SH3BGRL3, CLDN12, CHD8, MFAP2, ACP6, SSBP4, RHOBTB2, PDSS2, SLC35F3, MOXD1, MAP3K4, SLC44A2, DNASE1L1,
TMEM231, MICU1, ZNF281, ALDH5A1, UCKL1, AK1, TMUB1, MEIS2, RNF135, DSG2, CINP, PRKD3, RASGRP1, NRXN3, ASRGL1, PBX2, SFPQ, MED15, KBTBD11, INO80C, ACTR10, FCSK, UQCRC2, FAT1, CORO7-PAM16,
GPR27, MATK, SAAL1, C1QBP, DBF4B, TARS2, LZTR1, B4GALT7, ANAPC5, CORIN, CELSR2, NCAM1, DDX1, GJA5, CD109, RASL10B, EIF4EBP2, GCHFR, IGFBP5, SAMD5, COG2, PEX11B, CDH11, NUP205, KLHDC9,
RWDD2B, PIMREG, PTPN18, ALS2, TBC1D13, MUTYH, VCAN, MRPL39, RAB29, TYW3, ID1, RNF187, LRP6, HIPK2, SPC24, CTNNB1, C21orf58, MRPL40, PTPRZ1, ARID1B, SLC6A4, C14orf132, ZNF619, MED20, BCOR,
SLC37A3, TMCC3, BACE2, RAPGEF4, RBFOX2, ITGA6, COL2A1, IQGAP2, DNAJC10, LIPE, CENPF, CYB5R5, TAF9B, EMC10, REXO1, MT2A, RPS6KA4, PTPRM, TNS3, TTC5, MRPS35, LAPTM4B, ST7L, SEMA6A, HOXD10,
HEG1, NECTIN1, CLU, PSMB6, CDCA7, MIDEAS, NCR3LG1, PDLIM7, CAPN2, SYDE1, OSBPL10, AKR1A1, METTL8, RBMS2, PXDN, RIN3, MACF1, PPIL2, FYCO1, EMILIN3, RAP1GAP2, NME3, MYO1E, RPAIN, ALDH7A1,
MICALL1, GOLM1, ALKBH8, DDX23, ZNF358, BMP4, ABHD2, RAD52, DCP1B, AFAP1L1, KCNJ8, EIF4G3, HIP1, CRISPLD1, BUB1B, ARHGEF1, DDX24, ASIC1, NEK7, XPR1, TMEM184B, PRMT5, FRS3, HDAC3, BTBD6,
TLE3, NONO, LGALS3, PAQR8, SLC1A1, CHCHD1, LONP2, LARS2, RPS26, FNBP1L, CALD1, HOXC11, VTI1B, CLSTN1, ARHGAP1, LTBP1, PPA2, SETD1B, TICAM1, AARS2, TCTA, DPYSL2, REEP2, ENTPD5, SRP68,
ABCB10, PHACTR2, SYNJ2, PSPC1, EIF4A2, TMEM41A, SAR1B, RNASEH2C, NCOR2, INCENP, PXDC1, MRPS26, ARPIN-AP3S2, PRKAA2, PALD1, PACS1, ACP2, CTTNBP2, MED12, TSR1, PEX6, ZNF232, UNC13B, ZFHX4, FMNL3,
RIOK2, ANO8, KCTD12, NSUN4, PRPF31, RBMS1, FAT3, PRPF8, CALCB, THRAP3, NRAS, UBE2Z, IFT46, ANAPC7, ACOD1, AKAP12, FECH, ABRAXAS2, CASP10, BAG6, PGAP3, SNUPN, LTBP3, SKAP2, TTC3,
TOP3B, RSRC1, GFRA1, POLE, SH3PXD2B, PRPSAP1, RBBP9, TONSL, WSCD1, SYT1, SSRP1, TBC1D9B, TASOR, PI4KB, PLAGL1, RAI2, PDE9A, PROSER3, KBTBD7, IPO4, FBF1, ADGRL2, HSD17B4, FBN2, ENSA,
ACADS, AP1S3, NDRG2, PKN1, SETD1A, RNASEH2A, TPGS2, EXTL3, CDH19, TMOD2, PTGER2, CYB5D2, EPB41L2, EI24, GORASP1, TIMP2, OPHN1, TACO1, USP22, CDH15, ZNF30, MAP4, FKRP, TEX2, SELENOF,
C2CD5, MYO10, ADORA2B, PLEKHA2, ZNF609, MRPL9, PCBD2, RFTN1, MAST2, USP24, CTSB, BCL11B, HMG20B, SLC35A3, PIGU, PAPLN, PES1, SGSM3, H1-10, NCAPD2, HIF1A, SH3BGRL2, NUDT12, GTF3C3, VWA8,
VRK1, XK, IGF1R, HNRNPA2B1, BID, ATL3, ATP5F1D, UBTF, SLC12A7, AREL1, CYB5R1, LGMN, DTD1, ADAMTS5, TEAD4, MAPK12, YWHAE, ITGA5, PLEKHM3, S100A11, ZNF395, HOXC4, MSRB3, FAM53B, PDLIM2,
UNK, FLOT1, POLR3B, TMBIM4, ALDH16A1, ST3GAL3, ALDH9A1, SPON1, PODXL2, PDLIM1, MRPL48, SELENOW, PHACTR1, CHDH, HOXD13, ZFTA, MARS1, PCBD1, PRPSAP2, EBF2, ADAMTS17, PEX26, NCKAP5, BRI3BP, GTF2H4,
DOCK4, ZNF462, BMS1, NCSTN, ZNF229, ERMAP, FKBP9, DENND1A, DOT1L, CHD1L, SRGAP2, HS6ST1, ZER1, MRPS33, PPP2R2A, TRIM41, MTG1, GNB1, MEN1, PIGC, GJA1, TMEM109, FOLH1, MYO19, ADGRG2,
FAM81A, CSRNP2, PKD1, THG1L, RTCB, LLGL1, UNC5C, NAAA, CERK, CPSF4, SETD5, CPSF2, SYNJ2BP, SMC1A, DDX17, TTC9, TSFM, WRAP53, WDR11, NEO1, APH1B, ENPP1, ENC1, SDC3, CDH24,
NUCKS1, RRP15, THTPA, NHSL3, ZNF599, TBC1D16, CABIN1, CYB561, HDDC3, RBM25, PLEKHG3, VPS51, TMEM167B, QTRT1, SLC25A23, SNX19, ZC3H7B, DDTL, POGLUT3, ABCB9, MORF4L1, INTS5, VARS2, MRPS25, ARHGEF11,
TMSB4X, STEAP3, GJB2, SEPTIN8, VPS72, ASXL1, DPM2, FAM120A, PCNX4, PPP1R12C, MBOAT1, ITPKB, NAGA, UBE2I, EML4, UCP2, CHML, EWSR1, SENP3, LTA4H, SRD5A3, VOPP1, FSD1, OBSCN, COLEC12,
EEFSEC, WASHC4, TNFSF13, OBSL1, WNT5B, ATF5, PCDHGC3, ABCD4, HDHD5, PLXND1, DSE, RAB13, RNF167, SUSD5, PYGL, KIF21A, QPRT, SUSD6, HNRNPM, SAPCD2, PGM1, PRRX1, DPYSL5, CSPG5, PUF60,
ZNF205, ZNF768, GLB1, TSHZ1, ADAM10, STEAP2, DNAJC18, KLHL17, MRI1, AKR1B10, LENG8, DIP2B, PITPNM2, SLC47A1, RTN1, IGFBPL1, TRIM65, VARS1, THOC7, CNNM1, TRAPPC14, STX16, FAM234A, PAQR5, NME1,
AGRN, GPR137B, HAUS5, BTNL9, FASN, CCDC25, HOXB4, CUX1, IAH1, EIF4ENIF1, NLRP4, DLST, WDR70, CHURC1-FNTB, PIGO, GAMT, VANGL1, NOP9, EFHD1, SNRPA, PIK3C2B, PUS7L, PLPP3, CPNE7, PWWP3A,
SMARCE1, SELENOP, GALNT2, AMOT, F8A1, TRAF3, RAD54L2, TAMM41, ATXN10, FAM168A, VANGL2, NDUFS2, EFEMP1, UNC119, JCAD, PLCG2, IFI16, NID2, EEF1AKMT2, SLC25A11, TPM3, OXCT1, EGFR, SNRNP70, RIOX2,
ZNF354C, EPHX2, TLN2, NOTCH2NLC, TAFAZZIN, ANKRD40, B4GALT5, ALDH3A2, PRKCH, ZBTB4, PPP6R1, TEN1, FAM20C, ARID1A, PCOLCE2, PTGFRN, PRDM11, SGCD, MAVS, SEPTIN9, RIPK1, ALG10B, TMED1, VPS54, SLC7A2,
COG4, COL14A1, RBL1, TMEM164, COQ5, MCC, ENO2, CNOT7, PTPN14, KIT, MSX2, AMOTL1, MMP15, ETHE1, ACACA, HOXB13, LGI2, ITGA2, ENTREP2, PFDN5, RANGAP1, NBAS, AKAP5, SUMO2, RCOR1,
SRGAP1, HMGA2, MAPK11, PRDM6, P3H4, ULK3, H1-0, RCAN2, BTBD2, SLC37A4, CDK10, CCDC3, ZNF536, ZNF445, METAP2, AREG, CCND1, CDCA2, FAM234B, COL6A2, BMP2, HDAC8, POLK, SRSF5, CES3,
SHPK, KREMEN1, NHLRC2, FARSB, BCAT2, TMEM120B, GNG10, B4GALNT3, ESYT3, PNMA6A, TRIB1, SNX7, LRIG1, R3HCC1, NUDT3, XRN1, ZNF521, ZFP62, GRAMD4, ANK2, CREBL2, SH3PXD2A, TSEN2, BMP1, WDR54,
SORBS2, KIAA1671, BLMH, SELENBP1, RND2, DCTN1, IGDCC3, NCLN, PGBD1, CRTAP, UNC5B, TDP1, ELAC2, GTF2I, NPM3, STXBP6, RUNX1T1, RASSF3, TMEM98, ZNF837, MYCBP2, CHD3, RNPEP, SLFN5, PDE4B,
BBS1, TMEM260, USP9X, ZCWPW1, TMEM245, REEP5, FNDC10, GGA3, IPO9, PKNOX2, LY6E, ZNF587B, MNAT1, FGFR3, ULK2, HELZ, MAP3K6, SPECC1, REEP3, SPRYD4, CYBA, FGFBP1, NID1, TRIP11, BOLA3,
BNIP1, ZNF239, TM7SF3, GPN1, SORL1, BAHCC1, AFF2, PRR13, ZNF354B, ATP13A2, ZNF629, NUP210, NIN, QDPR, ASAH1, TUBGCP3, PSD3, PARVA, POGZ, MINK1, TECPR2, PALM2AKAP2, TMTC1, VASH2, B4GAT1,
DUS1L, TTC19, ZBTB22, CCT7, SERPINH1, ATPAF1, SIRT3, TMEM132E, YLPM1, G3BP1, WIZ, NDFIP1, CLUH, FURIN, F8A2, RNF10, MACROD1, ADAMTS15, CILK1, TOX3, MYO18A, RRP7A, SLC5A3, TTL, PEMT,
SORBS3, PPP2R1A, IFTAP, LUC7L, SNX17, TCTN2, KHNYN, ASB13, HSBP1L1, GEMIN7, CLMP, MRPL12, POMT2, PFDN6, JADE3, RSAD1, SPAG7, TCEA2, DHX33, CACNA2D1, CLIP1, FUS, RPTOR, NAT14, ZDHHC2,
TIMM21, PNMA2, FASTKD1, CAPN15, GALNT18, HRK, MED29, ANKRD46, PAX9, HYI, PSTPIP2, ALX4, CEP290, GLMP, COQ10A

Set: GSE158834 0 V 8 PALMITIC ACID HUMAN
Study: GSE158834
